# CPC006 HEPG2 6H-BRD-K56343971-10.0

Organism: Homo sapiens
Source: Enrichr library LINCS L1000 Chem Pert
Set type: genes differentially expressed after treatment with a drug or compound
Resource: https://clue.io/

Up-regulated or higher (34):
DOCK9 DUSP6 ZWINT CDH3 GNAS CROCC RRP8 CEP76 GORASP2 COL8A2 EBP C5 ZXDB KYAT3 C2CD5 ASS1 GAR1 DRD2 DCAF10 APEX1 JUN DNPEP ALDH1A3 ERLIN1 DYNC2LI1
GREM2 CBLL1 RBM15B NUP62 AKAP13 ADH5 STX1A CDHR1 ASRGL1

Down-regulated or lower (40):
RB1, OTOF, HFE, ITGA5, MELK, HLTF, AICDA, MACF1, TERF2IP, HDC, DSG2, KNOP1, INTS9, ADAR, CENPC, TDRD3, DUSP3, HNRNPL, XPNPEP2, AAGAB, TWF2, BZW1, NRG1, CALU, HLF,
CTTN, EML3, HSPH1, GINS2, EDEM3, NPAS2, IL12A, NR0B1, MTCL1, DPY19L2P2, LDAH, KDR, NUP188, FOSL1, SLC35F2
